# CPC014 MCF7 6H-mls-0425637.0001-10.0

Organism: Homo sapiens
Source: Enrichr library LINCS L1000 Chem Pert
Set type: genes differentially expressed after treatment with a drug or compound
Resource: https://clue.io/

Up-regulated or higher (8):
C2orf72, NR0B1, IFNA2, FSD1, ABI2, AP2S1, CLCNKB, AGER

Down-regulated or lower (6):
ATXN7L1 KLHL21 CCL18 CD7 CEP135 CASP2
